CPC013 MCF7 24H-BRD-K41303952-10.0
Homo sapiens, Enrichr library LINCS L1000 Chem Pert

Set type: genes differentially expressed after treatment with a drug or compound
Resource: https://clue.io/

Up-regulated or higher (29):
- ATN1 (atrophin 1)
- ITGA2 (integrin subunit alpha 2)
- EIF2B3 (eukaryotic translation initiation factor 2B subunit gamma)
- RPAP1 (RNA polymerase II associated protein 1)
- AMDHD2 (amidohydrolase domain containing 2)
- INTS9 (integrator complex subunit 9)
- DDX31 (DEAD-box helicase 31)
- SMC1A (structural maintenance of chromosomes 1A)
- PRPF18 (pre-mRNA processing factor 18)
- PROS1 (protein S)
- POLR2I (RNA polymerase II subunit I)
- NCR1 (natural cytotoxicity triggering receptor 1)
- ISYNA1 (inositol-3-phosphate synthase 1)
- ALDH1A3 (aldehyde dehydrogenase 1 family member A3)
- PIGF (phosphatidylinositol glycan anchor biosynthesis class F)
- AASS (aminoadipate-semialdehyde synthase)
- BHLHE40 (basic helix-loop-helix family member e40)
- HAVCR1 (hepatitis A virus cellular receptor 1)
- ADH5 (alcohol dehydrogenase 5 (class III), chi polypeptide)
- PLCE1 (phospholipase C epsilon 1)
- DTNA (dystrobrevin alpha)
- ZDHHC11 (zDHHC palmitoyltransferase 11)
- CEP76 (centrosomal protein 76)
- HIC2 (HIC ZBTB transcriptional repressor 2)
- USP14 (ubiquitin specific peptidase 14)
- CCL17 (C-C motif chemokine ligand 17)
- ESR1 (estrogen receptor 1)
- CPD (carboxypeptidase D)
- FPGS (folylpolyglutamate synthase)

Down-regulated or lower (27):
CD7, CD86, PSME2, ST3GAL5, APOC4, DRD1, ASGR2, BFAR, TIMM17B, C2CD2, DUSP4, NUSAP1, CNOT4, LSR, CDC23, RRN3, CISD1, RAB11B, ADI1, MAPK13, CES3, RAB27A, GABRG2, AKR1C1, DUSP3,
PIN1, CHI3L1
